Set: CPC018 MCF7 6H-BRD-A40431293-10.0
Species: Homo sapiens
Database: Enrichr library LINCS L1000 Chem Pert
Set type: genes differentially expressed after treatment with a drug or compound
Resource: https://clue.io/

Up-regulated or higher (174):
STX1A CACNG5 IGHM NOX4 AASS ESR1 CD81 CTRB2 ASB4 REG1CP SLC38A7 HNF4G PSMD10 SPPL2B CASP1 AMACR ANKRA2 NRL AURKA PTPRC BSPRY ARHGEF6 UTP14A LOXL1 MPC2
COPZ2 CLEC4M SIRT3 CCR3 ELF5 PKP3 CREB1 CLN3 POLR3F CCDC25 AKR1B1 ERLIN1 ATRAID FNBP1 ADCYAP1 CYP2J2 SLC27A3 CDH3 CCR9 DVL1 CDHR1 ENDOU AK2 HNRNPH2 ARID4A
ADAM10 NAXD FBXL12 PTK2B KXD1 UBE2C CLDN7 PODXL SPINK2 POLR2J ARHGAP25 SOD2 DDX28 ATP6V1E1 DKFZP434A062 CEP135 C5 FAM149B1 SLC25A13 MBNL1 ELAC2 ZC3H7B MYO1F ANKRD12 BATF
CREBL2 PRX HLF CYLD POU5F1P4 CHMP1B BCAN NREP CEP131 SLC19A4P SOX11 C2CD5 EPOR KLHL21 PRAF2 FGA B3GALT1 HSD17B11 CNPY2 NABP1 DICER1 HLTF JPT2 CEP76 CHAF1B
HSP90B1 SH3BP5 CCL25 TBC1D1 NALF1 RITA1 ASRGL1 APOE RFC2 ACD BHMT SLC3A2 ACOT9 PLXDC1 EP300 SLC35A1 RERE HNRNPAB HEMK1 MELK SQLE ITGA4 ADH5 FAM153A ATN1
ARHGEF3 STIMATE CALM3 SNX6 CHRNA9 TMEM258 ASGR2 HSPH1 TRIM13 ACTG1 PAX4 LAP3 NUSAP1 GPI FAIM UBQLN2 TJAP1 ATP11A APOC4 HOMER2 GYS1 PLXNA1 FGF5 NR2C2 MVB12B
ALDOB ZNF586 RFPL2 REEP5 MAIP1 FOXC2 PKLR C6orf62 CAT CPD CAPG DDX18 CD40 DNAH9 AKAP8L AP2S1 DPYSL3 RFX1 BCAT2 ABCA5 CACNG4 DYNLT1 AP1M2 TANK

Down-regulated or lower (105):
DCAF8, STAT3, COX7A2, DCP1A, ZNF787, ZYX, ZNF451, ELK4, ZNF79, ALDOC, CD3G, ADCY9, ANK2, CASP3, FRMD4A, ZSCAN16, TJP3, KCNA10, KCND3, DCPS, DOCK10, CHRNG, KBTBD11, EGFR, PDE4DIP,
ZNHIT2, IQGAP2, RBKS, CLEC1B, MOCS2, ALDH9A1, ZZEF1, TIMM17B, CTSD, CAPNS1, ZSCAN12, COX7B, HOXD10, CD4, TCFL5, APRT, CLINT1, CLCNKB, LEPR, CD63, BAZ2A, KCNA2, DUSP7, HRH3, IQGAP1,
BMAL1, JADE2, KLK13, GPR161, HESX1, RSRP1, CALM1, ATP6V0E1, ZNF783, ANK1, CPNE6, CACYBP, HAUS7, CDK16, GPR88, PVR, ALDOA, CCDC40, ZNHIT6, NAV2, OAZ2, DDR1, DSP, FAM182B, TAOK2,
DBP, CPOX, CRYZ, NR2E3, PPFIBP2, KLK8, ABHD2, ADGRG1, PVALB, ZNHIT3, NPY4R, GPD2, CD80, ARL6IP4, NRCAM, MTCL1, CASP10, CCDC33, ATP9A, PSMB10, APAF1, ATP2A3, ETAA1, ASMT, CD164,
CTSE, VCP, ATP8B2, DHRS12, PRUNE1
